Set: carteolol-3276
Species: Homo sapiens
Database: Harmonizome dataset CMAP Signatures of Differentially Expressed Genes for Small Molecules
Set type: small molecule perturbation
Association: gene-small molecule associations by differential expression of gene following small molecule perturbation
Measurement: gene expression by microarray

Increased expression (99):
- AAMDC (adipogenesis associated Mth938 domain containing)
- ADGRL1 (adhesion G protein-coupled receptor L1)
- AMFR (autocrine motility factor receptor)
- ANKLE2 (ankyrin repeat and LEM domain containing 2)
- ANTXR1 (ANTXR cell adhesion molecule 1)
- ARHGAP33 (Rho GTPase activating protein 33)
- ARL4C (ARF like GTPase 4C)
- ARNT (aryl hydrocarbon receptor nuclear translocator)
- ASPH (aspartate beta-hydroxylase)
- BAZ2A (bromodomain adjacent to zinc finger domain 2A)
- CACNA1H (calcium voltage-gated channel subunit alpha1 H)
- CCPG1 (cell cycle progression 1)
- CDC14B (cell division cycle 14B)
- CDK20 (cyclin dependent kinase 20)
- CEACAM5 (CEA cell adhesion molecule 5)
- CEP250 (centrosomal protein 250)
- CEP41 (centrosomal protein 41)
- CLCN7 (Cl-/H+ antiporter 7)
- CORT (cortistatin)
- CTDNEP1 (CTD nuclear envelope phosphatase 1)
- CTSF (cathepsin F)
- CXCR4 (C-X-C motif chemokine receptor 4)
- CYLD (CYLD lysine 63 deubiquitinase)
- CYP2A6 (cytochrome P450 family 2 subfamily A member 6)
- DZIP3 (DAZ interacting zinc finger protein 3)
- EFEMP2 (EGF-like fibulin extracellular matrix protein 2)
- FBXL15 (F-box and leucine rich repeat protein 15)
- FBXL18 (F-box and leucine rich repeat protein 18)
- FHL1 (four and a half LIM domains 1)
- FKBP1A (FKBP prolyl isomerase 1A)
- FSCN1 (fascin actin-bundling protein 1)
- GLYR1 (glyoxylate reductase 1 homolog)
- GPER1 (G protein-coupled estrogen receptor 1)
- GPR137 (G protein-coupled receptor 137)
- HIVEP1 (HIVEP zinc finger 1)
- HOXC5 (homeobox C5)
- HROB (homologous recombination factor with OB-fold)
- HSP90B1 (heat shock protein 90 beta family member 1)
- ICA1 (islet cell autoantigen 1)
- ITPR1 (inositol 1,4,5-trisphosphate receptor type 1)
- JUN (Jun proto-oncogene, AP-1 transcription factor subunit)
- KIAA0586 (KIAA0586)
- KLHL23 (kelch like family member 23)
- LEPROT (leptin receptor overlapping transcript)
- LIMCH1 (LIM and calponin homology domains 1)
- LMO2 (LIM domain only 2)
- MAN1A2 (mannosidase alpha class 1A member 2)
- MAP3K5 (mitogen-activated protein kinase kinase kinase 5)
- MDM4 (MDM4 regulator of p53)
- MMP15 (matrix metallopeptidase 15)
- MTM1 (myotubularin 1)
- MYL10 (myosin light chain 10)
- NBL1 (NBL1, DAN family BMP antagonist)
- NCF4 (neutrophil cytosolic factor 4)
- NLRX1 (NLR family member X1)
- NPR2 (natriuretic peptide receptor 2)
- PAIP2B (poly(A) binding protein interacting protein 2B)
- PARP12 (poly(ADP-ribose) polymerase family member 12)
- PATZ1 (POZ/BTB and AT hook containing zinc finger 1)
- PI4K2A (phosphatidylinositol 4-kinase type 2 alpha)
- PLA2G4C (phospholipase A2 group IVC)
- PLCG2 (phospholipase C gamma 2)
- PPP2R5B (protein phosphatase 2 regulatory subunit B'beta)
- PRPH (peripherin)
- PTPRCAP (protein tyrosine phosphatase receptor type C associated protein)
- PXDC1 (PX domain containing 1)
- RHBG (Rh family B glycoprotein)
- RIMS3 (regulating synaptic membrane exocytosis 3)
- RIN2 (Ras and Rab interactor 2)
- RIOK3 (RIO kinase 3)
- RNF141 (ring finger protein 141)
- RNF39 (ring finger protein 39)
- ROCK2 (Rho associated coiled-coil containing protein kinase 2)
- RPL10L (ribosomal protein L10 like)
- S100A13 (S100 calcium binding protein A13)
- S100A2 (S100 calcium binding protein A2)
- SETD1B (SET domain containing 1B, histone lysine methyltransferase)
- SGPL1 (sphingosine-1-phosphate lyase 1)
- SIDT2 (SID1 transmembrane family member 2)
- SLC25A16 (solute carrier family 25 member 16)
- SLC30A5 (solute carrier family 30 member 5)
- SLC34A2 (solute carrier family 34 member 2)
- SLC7A2 (solute carrier family 7 member 2)
- SSH3 (slingshot protein phosphatase 3)
- STARD5 (StAR related lipid transfer domain containing 5)
- STK3 (serine/threonine kinase 3)
- STYK1 (STY kinase 1)
- TAF1C (TATA-box binding protein associated factor, RNA polymerase I subunit C)
- TLE2 (TLE family member 2, transcriptional corepressor)
- TLE4 (TLE family member 4, transcriptional corepressor)
- TMC5 (transmembrane channel like 5)
- TOP3B (DNA topoisomerase III beta)
- UGGT1 (UDP-glucose glycoprotein glucosyltransferase 1)
- VIPR1 (vasoactive intestinal peptide receptor 1)
- VPS13B (vacuolar protein sorting 13 homolog B)
- WIPI1 (WD repeat domain, phosphoinositide interacting 1)
- ZBTB1 (zinc finger and BTB domain containing 1)
- ZNF419 (zinc finger protein 419)
- ZNF862 (zinc finger protein 862)

Decreased expression (98):
ADGRG2, ALG12, APOLD1, ARRB1, ATP8B2, BCAS1, BCL2L2, C19orf73, C1orf105, C5AR2, CALCOCO1, CCDC121, CEMIP, CIC, CLCF1, CLCN6, CLSTN2, CUL9, CYP1A1, DCAF4, DEAF1, DSCAM, EMID1, EML4, EXD3,
EXOC6B, FADS2, FAM131A, FBRS, FOSL1, GAS2, GIT1, GNA14, GNG13, H2AC18, HERC6, HIRA, HYI, IFT81, IGSF1, IRF7, KCNIP1, KDM5C, KDM8, LINC03124, MAFB, MINDY3, MRPS18C, MSI1, MVP,
NDE1, NECTIN3, NIPAL2, NOCT, ODAD2, OR12D2, OVGP1, PADI1, PDE12, PITPNM1, POM121, PRELID3A, PRF1, PRKCE, PRRG2, QSER1, RASSF1, RNASEL, RNF122, RPAP1, SAYSD1, SCD5, SGCG, SHARPIN, SIGLEC15,
SIRT2, SLC12A8, SLC44A1, SLC52A1, SLC8B1, SPAG7, TAF13, TAGLN, TBC1D19, TCTN2, TM6SF1, TMEM209, TNKS2, TOM1, TRAIP, TRIM21, UNC93B1, VAV1, VPS33A, WDR33, WLS, ZNF552, ZSCAN2
